Gene set: Hdac Enhances Mek Uveal GSE127948 1
Species: Homo sapiens
Database: Enrichr library RNAseq Automatic GEO Signatures Human
Study: GSE127948
Set type: genes differentially expressed between conditions of a GEO RNA-seq study

Up-regulated or higher (250):
A2M, AC004057.1, ACP6, ADGRL1, ADGRL2, ADRB2, ALCAM, AMZ2, ANXA1, AP000769.1, APLP1, APLP2, ARID5B, ATP2B4, ATP6V0E2, ATP8A1, ATXN1, ATXN3, BASP1, BCL11A, BMF, BTG1, BX004987.1, C1orf116, CABLES1,
CALCOCO1, CBLB, CCDC92, CCND1, CD36, CD59, CD68, CDC42EP3, CDR1, CFAP263, CHST11, CITED2, CLIP3, CLU, CMIP, CNTN1, COBL, COL12A1, COL1A1, CRIM1, CXADR, CXXC4, CYFIP2, DDIT4, DLX4,
DNAJB4, DNM1, DOCK5, DOK5, DPYSL2, DUSP4, EEF1A2, EML6, ENTPD1, EPB41L1, EYA1, FGFRL1, FHL1, FLOT1, FMN1, FN1, FNDC3A, FOXH1, FOXO1, FRAS1, FREM2, FRMD4A, FRYL, FTH1, FXYD5,
G6PD, GAB2, GDF11, GPNMB, GRIK2, GSN, HDAC9, HIP1R, HIPK2, HLA-B, HLA-C, HTN1, IFI30, IRS2, ITGA3, ITM2B, JUP, KCNC3, KDM5B, KHDRBS3, KIF6, KLF13, KLF5, KLF7, KLHL24,
L1CAM, LDOC1, LIPA, LRATD2, LRP1, LRP2, LRRK1, MAL2, MAML3, MAP2, MAPRE3, MARCHF9, MARCKS, MEF2C, MEF2D, MEGF9, MEIS3, MGST3, MLLT11, MT-ATP6, MT-ATP8, MT-CO1, MT-CO2, MT-CO3, MT-CYB,
MT-ND1, MT-ND2, MT-ND3, MT-ND4, MT-ND4L, MT-ND5, MT-ND6, MTARC1, MTATP6P1, MTCO1P12, MTND1P23, MTND2P28, MTX1, NBEA, NCAM1, NDRG1, NDUFAF3, NEDD4L, NELL2, NEO1, NFAT5, NLK, NOVA2, NOX5, NPY6RP,
NQO1, NR4A1, NUDT16, OLFM2, PAX3, PBX1, PBXIP1, PCDH20, PCDH7, PCNX2, PCSK1N, PEG10, PHLDA1, PIK3R1, PKD2, PLBD2, PLEKHH1, PLEKHH2, PLPP1, PNRC1, PPARGC1A, PPM1L, PPP3CA, PRAF2, PRELP,
PRICKLE2, PRKAR1A, PROSER1, PRUNE2, PTPRK, PTTG1, RAB3B, RAB5B, RNF150, RP1-152L7.5, RPS6KA2, RSPO4, RTN2, S100A10, SAMD12, SDC3, SEL1L3, SEMA3A, SEMA3C, SEMA5A, SEPTIN3, SERINC2, SERPINE2, SERPINI1, SESN3,
SFRP1, SH3BGRL3, SLC1A4, SLC23A2, SLC44A2, SLC7A8, SLCO5A1, SLITRK2, SOD3, SORBS1, SOS1, SOX10, SOX4, SPOCK1, SPP1, SPRED3, SPRY4, SRCIN1, SYNJ2, SYT7, TAB3, TANC2, TBC1D4, TCF7L2, TFAP2A,
TMCC2, TMEM205, TMEM63B, TNFRSF21, TOB1, TP53INP1, TPP1, TRIM2, TRIM66, TSLP, TSPAN14, TUBA1A, TUBB4A, TXNRD1, UBE2L6, UNC13A, VGF, WHRN, YIPF3, YPEL5, ZDHHC2, ZFHX2, ZFP36L1, ZNF385A, ZSCAN30

Down-regulated or lower (250):
ANP32B, RPS26, TONSL, NASP, ENO1, CSE1L, KIF5B, NUP62, KIF11, FEN1, CENPB, MMP14, TFDP1, TOPBP1, NUP205, SLC1A5, H2AC6, CKS1B, H1-2, RRM1, H2BC18, RP1-34B20.21, SET, PPRC1, TPX2,
MASTL, H4C5, CENPO, H3C15, BIRC5, GEN1, UNG, H3C10, UHRF1, PAICS, EIF5A, SMC1A, KIF18B, ABCB5, PIEZO1, LIG1, UBE2S, CLIC1, ZNF598, H3C14, E2F1, HNRNPAB, BAIAP2L2, H2AC21, GRINA,
DTL, REXO1, POLQ, H1-4, PABPC1, PLXNC1, MCM5, PRRC2A, H2BC7, NUCKS1, SF3A2, TICRR, U2AF2, FANCI, CCT5, TMPO, H4C14, SRM, HJURP, ATAD2, GPX4, CDC6, NPM1, HNRNPF, BRCA2,
RBM14, DIAPH3, TTLL12, TUBB, ESCO2, CDC20, CENPF, NUP50, MCMBP, CYC1, HNRNPD, RP11-325O24.5, HMGA1, MYBL2, WBP11, H4C3, SLC25A5, RABL6, SMC4, PMF1, SKA3, SYDE1, MCM7, DKC1, SRSF2,
LMNB2, MKI67, XPO1, MEPCE, ILF3, TOP1, SACS, PPIF, FGD1, SF1, SLC7A5, PLXNA1, RPS6KA4, BRPF3, ERF, CCNA2, ANLN, ESPL1, TCOF1, CPSF7, DEK, ALYREF, ASPM, HSPD1, HSP90AB1,
SSBP4, CDK1, SSRP1, AKT1S1, CAPN15, H2AC19, IPO5, SLC16A7, H2AC12, TXNDC5, H2AC17, SMC2, CDT1, CDCA5, EIF4A1, NUP188, LDHA, H2BC4, DNMT1, BRCA1, SEPTIN9, MYO19, HMGB2, RANBP1, HCFC1,
KPNA2, TRA2B, TOMM40, IPO7, ZNF367, RALY, KPNB1, MCM10, H2BC13, EIF4G1, RRM2, DDX39A, FOXM1, NSD2, CCT6A, H2BC21, H2AC11, NEFH, CDC45, TRIM28, H2AC13, H2BC12, PRKDC, PCNA, CCNB1,
RPS14, ECT2, LMNB1, HDGF, PTBP1, H2AC20, CAD, MCM2, CDV3, NOP56, SEPHS1, MCM4, HSPA8, MCM3, FUS, DAZAP1, TCF3, PRPF8, TET3, TOP2A, FASN, DUS1L, H2BC15, ARHGAP11A, SLC29A1,
PKMYT1, KHSRP, RFWD3, XPOT, E2F7, TSPAN10, SDC1, PRR12, PARP1, H3C2, YWHAH, NCAPG2, NCLN, CBFB, GINS2, H2AC7, ATP5MC2, DHFR, CIP2A, H2AX, PLK1, DHX9, SCARF2, GMNN, CDC42EP1,
TUBA1B, GTSE1, TUBB4B, IPO4, SCRIB, CLSPN, PA2G4, DDX21, HNRNPL, SPAG5, KCTD15, SLC4A2, DDIAS, TYMS, EXO1, KNL1, RAVER1, DUT, H3C13, CHAF1A, NUCLEOLIN, HELLS, TACC3, H2BC12L, HMGB1
